# CPC017 MCF7 24H-sb 431542-10.0

Organism: Homo sapiens
Source: Enrichr library LINCS L1000 Chem Pert
Set type: genes differentially expressed after treatment with a drug or compound
Resource: https://clue.io/

Up-regulated or higher (26):
- AK2 (adenylate kinase 2)
- ALDH1L1 (aldehyde dehydrogenase 1 family member L1)
- AMACR (alpha-methylacyl-CoA racemase)
- ASAP2 (ArfGAP with SH3 domain, ankyrin repeat and PH domain 2)
- BHLHE40 (basic helix-loop-helix family member e40)
- CBX4 (chromobox 4)
- CD33 (CD33 molecule)
- CDC42EP1 (CDC42 effector protein 1)
- CLN5 (CLN5 lysosomal BMP synthase)
- CRISP1 (cysteine rich secretory protein 1)
- CRYZ (crystallin zeta)
- FGA (fibrinogen alpha chain)
- GNAT1 (G protein subunit alpha transducin 1)
- GPRASP3 (G protein-coupled receptor associated sorting protein family member 3)
- HCK (HCK proto-oncogene, Src family tyrosine kinase)
- HTR5A (5-hydroxytryptamine receptor 5A)
- JPT2 (Jupiter microtubule associated homolog 2)
- MCM3 (minichromosome maintenance complex component 3)
- NALF2 (NALCN channel auxiliary factor 2)
- NOTCH1 (notch receptor 1)
- NVL (nuclear VCP like)
- PSMA7 (proteasome 20S subunit alpha 7)
- RTN3 (reticulon 3)
- TAF1D (TATA-box binding protein associated factor, RNA polymerase I subunit D)
- TAX1BP1 (Tax1 binding protein 1)
- ZWINT (ZW10 interacting kinetochore protein)

Down-regulated or lower (13):
- COIL (coilin)
- ODR4 (odr-4 GPCR localization factor homolog)
- BMP1 (bone morphogenetic protein 1)
- NPAS1 (neuronal PAS domain protein 1)
- ZNF451 (zinc finger protein 451)
- HADHA (hydroxyacyl-CoA dehydrogenase trifunctional multienzyme complex subunit alpha)
- EPOR (erythropoietin receptor)
- HDGFL3 (HDGF like 3)
- TENT4A (terminal nucleotidyltransferase 4A)
- EIF4EBP1 (eukaryotic translation initiation factor 4E binding protein 1)
- ITGB3 (integrin subunit beta 3)
- ATXN10 (ataxin 10)
- GH1 (growth hormone 1)
